Set: CPC004 MCF7 6H-niclosamide-10.0
Species: Homo sapiens
Database: Enrichr library LINCS L1000 Chem Pert
Set type: genes differentially expressed after treatment with a drug or compound
Resource: https://clue.io/

Up-regulated or higher (61):
- DSG2 (desmoglein 2)
- BCL10 (BCL10 immune signaling adaptor)
- DEFB1 (defensin beta 1)
- FERMT2 (FERM domain containing kindlin 2)
- PTK2B (protein tyrosine kinase 2 beta)
- MARS1 (methionyl-tRNA synthetase 1)
- TRIM13 (tripartite motif containing 13)
- DTL (denticleless E3 ubiquitin protein ligase adapter)
- CLPX (caseinolytic mitochondrial matrix peptidase chaperone subunit X)
- FGFR1 (fibroblast growth factor receptor 1)
- ERLIN1 (ER lipid raft associated 1)
- GRID2 (glutamate ionotropic receptor delta type subunit 2)
- GRIK1 (glutamate ionotropic receptor kainate type subunit 1)
- FBXL12 (F-box and leucine rich repeat protein 12)
- SMNDC1 (survival motor neuron domain containing 1)
- SORBS3 (sorbin and SH3 domain containing 3)
- COL4A3 (collagen type IV alpha 3 chain)
- HNF4G (hepatocyte nuclear factor 4 gamma)
- BAHCC1 (BAH domain and coiled-coil containing 1)
- ASRGL1 (asparaginase and isoaspartyl peptidase 1)
- AQP7 (aquaporin 7)
- UBQLN2 (ubiquilin 2)
- LSM14A (LSM14A mRNA processing body assembly factor)
- ATP2B1 (ATPase plasma membrane Ca2+ transporting 1)
- ALG12 (ALG12 alpha-1,6-mannosyltransferase)
- CDHR1 (cadherin related family member 1)
- CA12 (carbonic anhydrase 12)
- BHLHE40 (basic helix-loop-helix family member e40)
- NOTCH1 (notch receptor 1)
- ESR1 (estrogen receptor 1)
- FADS1 (fatty acid desaturase 1)
- BCKDK (branched chain keto acid dehydrogenase kinase)
- SNCA (synuclein alpha)
- CLEC4A (C-type lectin domain family 4 member A)
- GATA3 (GATA binding protein 3)
- FOXC2 (forkhead box C2)
- FAM149B1 (family with sequence similarity 149 member B1)
- JPT2 (Jupiter microtubule associated homolog 2)
- DPM2 (dolichyl-phosphate mannosyltransferase subunit 2, regulatory)
- ENTREP3 (endosomal transmembrane epsin interactor 3)
- AMACR (alpha-methylacyl-CoA racemase)
- AMDHD2 (amidohydrolase domain containing 2)
- ABCF2 (ATP binding cassette subfamily F member 2)
- CCL25 (C-C motif chemokine ligand 25)
- STX1A (syntaxin 1A)
- HSD17B11 (hydroxysteroid 17-beta dehydrogenase 11)
- CCR1 (C-C motif chemokine receptor 1)
- ARHGAP28 (Rho GTPase activating protein 28)
- OXA1L (OXA1L mitochondrial inner membrane insertase)
- CARMIL1 (capping protein regulator and myosin 1 linker 1)
- MAGEB2 (MAGE family member B2)
- CEP76 (centrosomal protein 76)
- MVB12B (multivesicular body subunit 12B)
- CLDN7 (claudin 7)
- IL1R2 (interleukin 1 receptor type 2)
- NAXD (NAD(P)HX dehydratase)
- ATP11A (ATPase phospholipid transporting 11A)
- ATXN10 (ataxin 10)
- BIRC2 (baculoviral IAP repeat containing 2)
- ADH5 (alcohol dehydrogenase 5 (class III), chi polypeptide)
- CACYBP (calcyclin binding protein)

Down-regulated or lower (24):
ABHD2, BNIP3, C19orf53, CDC42, CETN3, CMA1, COG7, DSC3, EED, FKBP14, FKBP1A, GDPD5, HAB1, HELLS, HSPH1, ITGA2B, KIR3DL1, MELK, PLEKHM1, RETREG2, RFPL2, SFN, SNTB2, TGFBR2
